doxylamine-4235
Homo sapiens, Harmonizome dataset CMAP Signatures of Differentially Expressed Genes for Small Molecules

Set type: small molecule perturbation
Association: gene-small molecule associations by differential expression of gene following small molecule perturbation
Measurement: gene expression by microarray

Increased expression (96):
AAGAB, ACACB, ACVR1B, ADH7, AGBL3, AK1, ATP6V0A1, ATP6V0A2, B9D1, BCL2, BTBD18, BUD31, CASR, CCDC177, CCND2, CD3D, CD48, CEMP1, CHI3L1, CLCN6, CLSTN3, CNTFR, COL1A2, CRLF2, DMP1,
DPF3, EFR3B, EXOSC2, FGF18, FGF22, GAB1, GFI1, GNA15, GNG7, GPR21, HIPK3, HLA-F, HPX, IGHG1, IL16, IL21R, INPP4A, ITGA2B, ITPR2, KLF4, KLK2, LOC390998, LOX, LRRC17, LRRC2,
MCF2L, MST1, N4BP1, NEU3, NFKBIB, NPR1, NPY2R, NR1H4, NRCAM, NTRK2, OAZ3, OCM2, PAOX, PDE3B, PDLIM4, PLCL2, PLEKHG3, POU2F2, PTPN22, PTPRR, RAD23B, RBFOX1, RGS5, RIPOR2, RUNX1,
S100A8, SLC12A5, SLC13A1, SLC2A5, SPOCK3, SPON1, SPTB, SSTR4, STON1, SUGP1, TFCP2L1, TP53I11, TRMO, UGT2B28, VAX2, VNN2, VPS53, WDR62, ZNF141, ZNF219, ZNF268

Decreased expression (98):
- ADAM2 (ADAM metallopeptidase domain 2)
- ADGRB2 (adhesion G protein-coupled receptor B2)
- AK5 (adenylate kinase 5)
- ALDH1B1 (aldehyde dehydrogenase 1 family member B1)
- ANKRD36 (ankyrin repeat domain 36)
- ARRB2 (arrestin beta 2)
- AXIN1 (axin 1)
- B3GNT3 (UDP-GlcNAc:betaGal beta-1,3-N-acetylglucosaminyltransferase 3)
- CAPN15 (calpain 15)
- CBX8 (chromobox 8)
- CCDC198 (coiled-coil domain containing 198)
- CD68 (CD68 molecule)
- CDC42BPB (CDC42 binding protein kinase beta)
- CES3 (carboxylesterase 3)
- CFAP45 (cilia and flagella associated protein 45)
- CHMP6 (charged multivesicular body protein 6)
- CXCR2 (C-X-C motif chemokine receptor 2)
- DOK5 (docking protein 5)
- ERI3 (ERI1 exoribonuclease family member 3)
- EYA3 (EYA transcriptional coactivator and phosphatase 3)
- FAAP24 (FA core complex associated protein 24)
- FAM222B (family with sequence similarity 222 member B)
- FBRS (fibrosin)
- FBXL15 (F-box and leucine rich repeat protein 15)
- FBXO2 (F-box protein 2)
- FKBP5 (FKBP prolyl isomerase 5)
- FLT4 (fms related receptor tyrosine kinase 4)
- FURIN (furin, paired basic amino acid cleaving enzyme)
- GABRA2 (gamma-aminobutyric acid type A receptor subunit alpha2)
- GABRP (gamma-aminobutyric acid type A receptor subunit pi)
- GABRR2 (gamma-aminobutyric acid type A receptor subunit rho2)
- GALK1 (galactokinase 1)
- GLS2 (glutaminase 2)
- GRINA (glutamate ionotropic receptor NMDA type subunit associated protein 1)
- GRM4 (glutamate metabotropic receptor 4)
- H3C1 (H3 clustered histone 1)
- H3C8 (H3 clustered histone 8)
- HIVEP3 (HIVEP zinc finger 3)
- HOXC5 (homeobox C5)
- IFNA17 (interferon alpha 17)
- IFT54 (intraflagellar transport 54)
- IRF2BP1 (interferon regulatory factor 2 binding protein 1)
- KANSL3 (KAT8 regulatory NSL complex subunit 3)
- KDM8 (lysine demethylase 8 (putative))
- KLF13 (KLF transcription factor 13)
- KMT5A (lysine methyltransferase 5A)
- LMCD1 (LIM and cysteine rich domains 1)
- LRP5 (LDL receptor related protein 5)
- LY6E (lymphocyte antigen 6 family member E)
- LYL1 (LYL1 basic helix-loop-helix family member)
- MFGE8 (milk fat globule EGF and factor V/VIII domain containing)
- MYL9 (myosin light chain 9)
- MYO1F (myosin IF)
- NAA80 (N-alpha-acetyltransferase 80, NatH catalytic subunit)
- NOCT (nocturnin)
- NPFFR1 (neuropeptide FF receptor 1)
- NUP62CL (nucleoporin 62 C-terminal like)
- OR2F1 (olfactory receptor family 2 subfamily F member 1)
- P3H1 (prolyl 3-hydroxylase 1)
- PACS1 (phosphofurin acidic cluster sorting protein 1)
- PAIP2B (poly(A) binding protein interacting protein 2B)
- PARD6A (par-6 family cell polarity regulator alpha)
- PDE6C (phosphodiesterase 6C)
- PGCKA1 (PDCD10 and GCKIII kinases associated 1)
- PKD1L1-AS1 (PKD1L1 antisense RNA 1)
- PLBD1 (phospholipase B domain containing 1)
- PLEKHO1 (pleckstrin homology domain containing O1)
- PRF1 (perforin 1)
- PRICKLE3 (prickle planar cell polarity protein 3)
- PRM2 (protamine 2)
- PRSS53 (serine protease 53)
- PTPRS (protein tyrosine phosphatase receptor type S)
- PXMP4 (peroxisomal membrane protein 4)
- RAB3A (RAB3A, member RAS oncogene family)
- RABEP1 (rabaptin, RAB GTPase binding effector protein 1)
- RIBC2 (RIB43A domain with coiled-coils 2)
- RPP25 (ribonuclease P/MRP subunit p25)
- RSPH14 (radial spoke head 14 homolog)
- SCARA3 (scavenger receptor class A member 3)
- SCEL (sciellin)
- SLC16A6 (solute carrier family 16 member 6)
- SLC44A1 (solute carrier family 44 member 1)
- SLC9A2 (solute carrier family 9 member A2)
- SOD3 (superoxide dismutase 3)
- SOX12 (SRY-box transcription factor 12)
- SSBP3 (single stranded DNA binding protein 3)
- SULT1B1 (sulfotransferase family 1B member 1)
- TASL (TLR adaptor interacting with endolysosomal SLC15A4)
- TBC1D17 (TBC1 domain family member 17)
- TEX15 (testis expressed 15, meiosis and synapsis associated)
- TLN1 (talin 1)
- TRAC (T cell receptor alpha constant)
- TRIM25 (tripartite motif containing 25)
- TRPV6 (transient receptor potential cation channel subfamily V member 6)
- TUBA3C (tubulin alpha 3c)
- TUT1 (terminal uridylyl transferase 1, U6 snRNA-specific)
- ZFP30 (ZFP30 zinc finger protein)
- ZNF140 (zinc finger protein 140)
